# CPC004 HT29 6H-sertraline hydrochloride-10.0

Organism: Homo sapiens
Source: Enrichr library LINCS L1000 Chem Pert
Set type: genes differentially expressed after treatment with a drug or compound
Resource: https://clue.io/

Up-regulated or higher (20):
- ALOX5AP (arachidonate 5-lipoxygenase activating protein)
- AMT (aminomethyltransferase)
- AMZ2 (archaelysin family metallopeptidase 2)
- ATP6V0E1 (ATPase H+ transporting V0 subunit e1)
- BATF (basic leucine zipper ATF-like transcription factor)
- BBX (BBX high mobility group box domain containing)
- CACYBP (calcyclin binding protein)
- CBFA2T2 (CBFA2/RUNX1 partner transcriptional co-repressor 2)
- CIB2 (calcium and integrin binding family member 2)
- CLPX (caseinolytic mitochondrial matrix peptidase chaperone subunit X)
- CR2 (complement C3d receptor 2)
- CRISP1 (cysteine rich secretory protein 1)
- DNAJC9 (DnaJ heat shock protein family (Hsp40) member C9)
- DSG2 (desmoglein 2)
- EP400 (E1A binding protein p400)
- MFSD1 (major facilitator superfamily domain containing 1)
- NAXD (NAD(P)HX dehydratase)
- NOLC1 (nucleolar and coiled-body phosphoprotein 1)
- NOTCH1 (notch receptor 1)
- PTK2B (protein tyrosine kinase 2 beta)

Down-regulated or lower (10):
- ABCA1 (ATP binding cassette subfamily A member 1)
- CLCNKB (chloride voltage-gated channel Kb)
- EFCAB11 (EF-hand calcium binding domain 11)
- EPAS1 (endothelial PAS domain protein 1)
- EXT1 (exostosin glycosyltransferase 1)
- LOC100508797
- LPGAT1 (lysophosphatidylglycerol acyltransferase 1)
- NFIB (nuclear factor I B)
- PPFIBP2 (PPFIB scaffold protein 2)
- PPIA (peptidylprolyl isomerase A)
